Organism: Homo sapiens
Source: Enrichr library LINCS L1000 Chem Pert
Set type: genes differentially expressed after treatment with a drug or compound
Resource: https://clue.io/

Up-regulated or higher (31):
ADRA1A APBB2 ATG12 BATF BMAL1 CCL17 CCNB1 CLCN7 COIL CTRB2 CYP2E1 DICER1 DSG2 DUSP22 EDA EI24 GYS1 IL16 LMO4 LOX PPP2R5D PPP3R1 PRPF18 PTK2B PTPRC
RAD50 TAF1A TALDO1 TANC2 UGGT1 ZWINT

Down-regulated or lower (38):
- CD47 (CD47 molecule)
- CASP10 (caspase 10)
- GPR25 (G protein-coupled receptor 25)
- CCDC59 (coiled-coil domain containing 59)
- CACNB1 (calcium voltage-gated channel auxiliary subunit beta 1)
- ARHGDIB (Rho GDP dissociation inhibitor beta)
- ISL1 (ISL LIM homeobox 1)
- PRCP (prolylcarboxypeptidase)
- PSME2 (proteasome activator subunit 2)
- CAMSAP1 (calmodulin regulated spectrin associated protein 1)
- APOOL (apolipoprotein O like)
- IFI44L (interferon induced protein 44 like)
- ASAP3 (ArfGAP with SH3 domain, ankyrin repeat and PH domain 3)
- TFDP1 (transcription factor Dp-1)
- MAPKBP1 (mitogen-activated protein kinase binding protein 1)
- OXCT1 (3-oxoacid CoA-transferase 1)
- PRKG1 (protein kinase cGMP-dependent 1)
- ITGB5 (integrin subunit beta 5)
- C11orf71 (chromosome 11 open reading frame 71)
- STAT5B (signal transducer and activator of transcription 5B)
- FGF18 (fibroblast growth factor 18)
- MIR9-1HG (MIR9-1 host gene)
- CNOT8 (CCR4-NOT transcription complex subunit 8)
- COL4A6 (collagen type IV alpha 6 chain)
- XPO7 (exportin 7)
- CRB1 (crumbs cell polarity complex component 1)
- DLGAP1 (DLG associated protein 1)
- FRAT2 (FRAT regulator of Wnt signaling pathway 2)
- ATP6V0E1 (ATPase H+ transporting V0 subunit e1)
- ADRB3 (adrenoceptor beta 3)
- AIF1 (allograft inflammatory factor 1)
- FXYD3 (FXYD domain containing ion transport regulator 3)
- TLR5 (toll like receptor 5)
- CDH6 (cadherin 6)
- GFI1B (growth factor independent 1B transcriptional repressor)
- ASB1 (ankyrin repeat and SOCS box containing 1)
- GATA3 (GATA binding protein 3)
- ATP5MJ (ATP synthase membrane subunit j)

Gene list: CPC018 MCF7 24H-capsazepine-10.0
